Organism: Homo sapiens
Source: Enrichr library LINCS L1000 Chem Pert
Set type: genes differentially expressed after treatment with a drug or compound
Resource: https://clue.io/

Up-regulated or higher (90):
- ABR (ABR activator of RhoGEF and GTPase)
- ADH5 (alcohol dehydrogenase 5 (class III), chi polypeptide)
- AFF1 (ALF transcription elongation factor 1)
- AFP (alpha fetoprotein)
- AK2 (adenylate kinase 2)
- ALPG (alkaline phosphatase, germ cell)
- ANKRD26 (ankyrin repeat domain 26)
- AP1M2 (adaptor related protein complex 1 subunit mu 2)
- APH1A (aph-1A gamma-secretase subunit)
- APIP (APAF1 interacting protein)
- APMAP (adipocyte plasma membrane associated protein)
- ARNT2 (aryl hydrocarbon receptor nuclear translocator 2)
- ASB4 (ankyrin repeat and SOCS box containing 4)
- ASPHD1 (aspartate beta-hydroxylase domain containing 1)
- ASRGL1 (asparaginase and isoaspartyl peptidase 1)
- ATP2B1 (ATPase plasma membrane Ca2+ transporting 1)
- BAHCC1 (BAH domain and coiled-coil containing 1)
- BAIAP3 (BAI1 associated protein 3)
- BCKDK (branched chain keto acid dehydrogenase kinase)
- BCL10 (BCL10 immune signaling adaptor)
- BTBD3 (BTB domain containing 3)
- BTF3P11 (basic transcription factor 3 pseudogene 11)
- C2CD5 (C2 calcium dependent domain containing 5)
- CACYBP (calcyclin binding protein)
- CBFA2T2 (CBFA2/RUNX1 partner transcriptional co-repressor 2)
- CCDC81 (coiled-coil domain containing 81)
- CCL22 (C-C motif chemokine ligand 22)
- CCL25 (C-C motif chemokine ligand 25)
- CCNC (cyclin C)
- CD3E (CD3 epsilon subunit of T-cell receptor complex)
- CDC14B (cell division cycle 14B)
- CDH3 (cadherin 3)
- CEP76 (centrosomal protein 76)
- CHRNG (cholinergic receptor nicotinic gamma subunit)
- CUL9 (cullin 9)
- CYP2W1 (cytochrome P450 family 2 subfamily W member 1)
- DAPK1 (death associated protein kinase 1)
- DCAF11 (DDB1 and CUL4 associated factor 11)
- DCC (DCC netrin 1 receptor)
- DECR2 (2,4-dienoyl-CoA reductase 2)
- DSG2 (desmoglein 2)
- ELK1 (ETS transcription factor ELK1)
- ENPP1 (ectonucleotide pyrophosphatase/phosphodiesterase 1)
- ERBIN (erbb2 interacting protein)
- FBXO21 (F-box protein 21)
- FUBP1 (far upstream element binding protein 1)
- FZD9 (frizzled class receptor 9)
- GAS8-AS1 (GAS8 antisense RNA 1)
- GRID2 (glutamate ionotropic receptor delta type subunit 2)
- GRM5 (glutamate metabotropic receptor 5)
- GSTZ1 (glutathione S-transferase zeta 1)
- H2AJ (H2A.J histone)
- HBB (hemoglobin subunit beta)
- HLA-DRA (major histocompatibility complex, class II, DR alpha)
- HNRNPH2 (heterogeneous nuclear ribonucleoprotein H2)
- IFNGR1 (interferon gamma receptor 1)
- IFT122 (intraflagellar transport 122)
- IL16 (interleukin 16)
- ITGA10 (integrin subunit alpha 10)
- ITGA8 (integrin subunit alpha 8)
- ITPK1 (inositol-tetrakisphosphate 1-kinase)
- JMJD7 (jumonji domain containing 7)
- KAT8 (lysine acetyltransferase 8)
- KAZALD1 (Kazal type serine peptidase inhibitor domain 1)
- KCNQ1 (potassium voltage-gated channel subfamily Q member 1)
- KIF18B (kinesin family member 18B)
- LAMA1 (laminin subunit alpha 1)
- MPZL1 (myelin protein zero like 1)
- MYO1F (myosin IF)
- NAXD (NAD(P)HX dehydratase)
- NOX1 (NADPH oxidase 1)
- NPRL2 (NPR2 like, GATOR1 complex subunit)
- NRP2 (neuropilin 2)
- NSDHL (NAD(P) dependent 3-beta-hydroxysteroid dehydrogenase NSDHL)
- OXSM (3-oxoacyl-ACP synthase, mitochondrial)
- PCMT1 (protein-L-isoaspartate (D-aspartate) O-methyltransferase)
- PMP22 (peripheral myelin protein 22)
- PMPCA (peptidase, mitochondrial processing subunit alpha)
- PNLIPRP2 (pancreatic lipase related protein 2 (gene/pseudogene))
- PRB1 (proline rich protein BstNI subfamily 1)
- PRKAA2 (protein kinase AMP-activated catalytic subunit alpha 2)
- PUM2 (pumilio RNA binding family member 2)
- SLC27A3 (solute carrier family 27 member 3)
- SMYD3 (SET and MYND domain containing 3)
- ST3GAL6 (ST3 beta-galactoside alpha-2,3-sialyltransferase 6)
- TMEM230 (transmembrane protein 230)
- TRIM13 (tripartite motif containing 13)
- TRPM3 (transient receptor potential cation channel subfamily M member 3)
- WIPI1 (WD repeat domain, phosphoinositide interacting 1)
- XK (X-linked Kx blood group antigen, Kell and VPS13A binding protein)

Down-regulated or lower (75):
ABCE1 ACTB ADAMTS8 AKR1C1 ANO10 ARL6IP4 ASAP3 ASMT ATG4B ATN1 ATP2A3 ATP8B4 BCLAF1 BSPRY C6orf47 CACNB2 CCDC91 CCL11 CDC16 CDC25B CENPC CEP97 CHAT CLEC2B CLINT1
CNOT3 CNOT8 COL11A2 CPNE6 CREBBP CSNK1A1 CYLD DICER1 DLC1 DNAAF2 DPP6 DRAP1 EFCAB11 EIF1AX EML3 ENOPH1 EPAS1 EPS15 ETF1 FAM149A FBN1 FNBP1 FOXG1 GNAT1 HADHB
HFE HLA-B HSPH1 ICAM3 IGHM ITGB5 KLHL21 LPGAT1 MELK MOG NPRL3 NR3C1 NREP NRG1 OPLAH P2RY13 PHGDH PPP4C RGS10 RNMT SLC35F6 STMN1 TCF3 XBP1 ZNF586

Set: CPC006 U937 6H-cay10618-10.0
